Experiment: FOXL2 KD HUMAN GSE39890 CREEDSID GENE 2739 UP
Species: Homo sapiens
Database: ChEA3 benchmark signatures
Content: genes that go up after a single transcription factor is knocked out, knocked down or overexpressed (GEO study)

Genes (264):
ABHD13, ABHD5, ACLY, ACVR2B-AS1, ADA, ADGRA2, AKAP3, AKIRIN1, ALG9, ANGPTL4, APOLD1, ARL13B, ARSI, ASTN1, ATG101, ATOH1, ATP2B1, AWAT1, BAGE4, BCAR3, BCL2L2, BDKRB1, BDKRB2, BIRC3, BTN2A1,
C4orf54, CCDC68, CCL3, CCRL2, CD160, CD70, CDH11, CENPK, CEP19, CFAP57, CHMP4B, CHMP4C, CIB4, CLDN12, CLIC3, CNIH3, COL15A1, COL16A1, COL6A6, COL7A1, CT62, CTDSPL2, CXCL8, CXCL9, DACT1,
DEFB107B, DFFB, DMRTB1, DPEP3, DRAM1, EFR3A, ELOVL4, EN1, EOGT, FABP3P2, FAM110C, FAM217B, FAM222B, FAM43B, FBXW8, FES, FGF1, FGF5, FLRT2, FOS, FOXC2, FOXS1, FRG1BP, FRMD5, GARRE1,
GCH1, GCOM1, GHITM, GNPNAT1, GPR65, GXYLT1, H2BC13, HAO1, HBEGF, HDAC4, HENMT1, HLA-DQA1, HOMER1, HSPB1, HTR2A, HTRA4, IER3, IFFO2, IGFBP4, IGHV7-81, IGLC1, IL11, IL12A, IL6, IL7R,
INHBB, IRF2BPL, ITPR1, ITPRIP, IZUMO2, JOSD1, KCTD4, KIF2B, KIRREL3, KLHL15, KRT33A, KRT34, KRTAP2-3, LANCL3, LBR, LCA5L, LCORL, LDHAL6B, LHFPL6, LIF, LIN28B, LINC00423, LINC00537, LINC00629, LINC00645,
LINC00708, LRRC75A, LRRC8A, LYSMD3, MAD1L1, MAPK6, MARCHF3, MB, MEF2C-AS1, MEFV, MFHAS1, MICAL2, MIGA1, MMP7, MOK, MRPL45P2, MUC17, MYO15A, MYOZ2, N4BP2L2-IT2, NDUFV2-AS1, NEK7, NEMP2, NKX2-1-AS1, NLRP14,
NNMT, NXPE3, OIP5-AS1, OPHN1, P2RY8, PCDHGA1, PDE6D, PDZK1, PGM2L1, PHETA2, PITRM1-AS1, PITX3, PKIB, PLAG1, PLAU, PLEKHA1, PLEKHA7, PLEKHO1, PLSCR4, PM20D1, POU4F2, PPBP, PPIF, PPP1R15B, PRAC1,
PRDM13, PRKG1-AS1, PRR15, PRSS30P, PRSS54, PUDP, RAB18, RAB27A, RAB30, RAC3, RASD2, RASEF, RBM24, RBMS1, RBPJL, REG1CP, RFTN2, RGS9, RIPOR2, RNF4, SACS, SCG5, SCN5A, SEC24A, SEL1L2,
SIGLEC15, SLC22A5, SLC24A5, SLC46A3, SLC5A4, SMAD5, SMCO1, SMIM14, SOSTDC1, SOX9, SPANXB1, SPATA19, SPATC1, SPIC, SPOPL, SPRYD7, SS18L1, STC1, STK38L, STXBP6, SULF2, TAF5, TGFB2, TGFBI, TGFBR1,
TK2, TMEM138, TMEM212, TMEM238, TMEM64, TMEM65, TMEM87B, TNFAIP6, TNFRSF1A, TNFSF4, TOR1B, TOX2, TP53INP1, TPST1, TRHR, TRIB2, TRIM73, TRPV1, TSPOAP1-AS1, TUSC1, UBL4A, UGT2A3, UGT2B28, UPK3A, USP12,
VAT1L, WASF1, WDR97, YOD1, ZCCHC2, ZDHHC7, ZFHX3, ZNF28, ZNF354B, ZNF680, ZNF695, ZNF708, ZNF736, ZNF835
